CPC006 A673 6H-cot-10b-44.4
Homo sapiens, Enrichr library LINCS L1000 Chem Pert

Set type: genes differentially expressed after treatment with a drug or compound
Resource: https://clue.io/

Up-regulated or higher (42):
- C1QA (complement C1q A chain)
- GNRHR (gonadotropin releasing hormone receptor)
- ADH5 (alcohol dehydrogenase 5 (class III), chi polypeptide)
- ANGPT2 (angiopoietin 2)
- HLTF (helicase like transcription factor)
- MNAT1 (MNAT1 component of CDK activating kinase)
- PWP1 (PWP1 homolog, endonuclein)
- CACYBP (calcyclin binding protein)
- HACD3 (3-hydroxyacyl-CoA dehydratase 3)
- DR1 (down-regulator of transcription 1)
- HUS1 (HUS1 checkpoint clamp component)
- ATP2B2 (ATPase plasma membrane Ca2+ transporting 2)
- CFAP68 (cilia and flagella associated protein 68)
- ITCH (itchy E3 ubiquitin protein ligase)
- DHRS12 (dehydrogenase/reductase 12)
- COL19A1 (collagen type XIX alpha 1 chain)
- H1-10 (H1.10 linker histone)
- ZNF329 (zinc finger protein 329)
- DKFZP434A062 (uncharacterized LOC26102)
- HUNK (hormonally up-regulated Neu-associated kinase)
- EIF4B (eukaryotic translation initiation factor 4B)
- OPLAH (5-oxoprolinase, ATP-hydrolysing)
- CA5BP1 (carbonic anhydrase 5B pseudogene 1)
- BIRC5 (baculoviral IAP repeat containing 5)
- DMWD (DM1 locus, WD repeat containing)
- GPD2 (glycerol-3-phosphate dehydrogenase 2)
- CYP51A1 (cytochrome P450 family 51 subfamily A member 1)
- AAK1 (AP2 associated kinase 1)
- ITGA2 (integrin subunit alpha 2)
- ALDH1A2 (aldehyde dehydrogenase 1 family member A2)
- STX1A (syntaxin 1A)
- CPNE3 (copine 3)
- DNTTIP2 (deoxynucleotidyltransferase terminal interacting protein 2)
- ATRAID (all-trans retinoic acid induced differentiation factor)
- CDKN2A (cyclin dependent kinase inhibitor 2A)
- ANXA11 (annexin A11)
- ASRGL1 (asparaginase and isoaspartyl peptidase 1)
- BCL2 (BCL2 apoptosis regulator)
- EDA (ectodysplasin A)
- CALCRL (calcitonin receptor like receptor)
- CD4 (CD4 molecule)
- CMPK1 (cytidine/uridine monophosphate kinase 1)

Down-regulated or lower (104):
ABCA5, ABCA6, ABCE1, ABHD2, ACAA2, ACTL6B, ACTL7A, ADK, ADRB3, AICDA, AK2, AKT3, ALOX5AP, ANK1, AOX1, AP3S2, APOE, APOOL, APPBP2, ARAP2, ARHGAP28, ARL6IP4, ASCL3, ASIC2, BABAM2,
BTD, CA4, CCDC40, CCL22, CCT8L2, CCZ1, CDC25B, CDH17, CHD3, CHPF2, CLBA1, COG7, CREM, CTSE, CTTN, CUL9, DAXX, DCP1A, DENR, DNAH6, DPP3, DSP, DYRK2, EIF2B3, ELK4,
EML3, EPS8, ERN1, FAH, FEZ2, FOXG1, HDAC6, HNRNPD, HOXB8, IFNGR1, IFT122, IGF1R, IL12A, IQGAP1, ITGB3, KCNA6, KCNQ1DN, KRTAP9-9, LPGAT1, NMT1, NPBWR2, NPR2, NQO2, NR2F6, NRIP2,
NRIP3, OXA1L, OXCT1, PLEKHH3, PLXNA1, PMPCA, PNLIPRP2, PPIL2, PPP1R14B, PRUNE1, QTGAL, RPL18, SMNDC1, SNHG20, SOX11, SPAG7, ST3GAL6, TBC1D9, TP53BP1, TWF2, USP22, WASHC3, ZNF783, ZNF79, ZNF821,
ZNHIT2, ZNHIT6, ZXDB, ZXDC
